Set: BRD-K59507746
Species: Homo sapiens
Database: Harmonizome dataset LINCS L1000 CMAP Chemical Perturbation Consensus Signatures
Set type: small molecule perturbation
Association: gene-small molecule associations by differential expression of gene following small molecule perturbation
Measurement: gene expression by L1000 assay

Increased expression (266):
PSMD7, MLH1, ZZZ3, UQCRB, ASPM, RAD54B, CLPX, FERMT1, RPS24, AP5M1, SPDL1, POLD3, ZKSCAN3, ATP5PB, DHX15, DDX46, SMAD3, DEK, BUB1B, DCPH1, ALDH7A1, TCERG1, NEMF, ARGLU1, RPL17,
MORF4L1, MSRA, DDX19A, FANCL, COX7C, CDYL, TTTY15, RASA1, KRIT1, KARS1, PLAGL1, TYMS, NIF3L1, PNISR, RTF1, DEPDC1B, MTR, RTRAF, PHIP, S100PBP, PPWD1, YTHDC2, CLIC2, PSMA3, NOL11,
TRAF5, ZNF280D, KLHL23, FAM20B, USP1, MMADHC, ZNF302, RMND1, FPGT, RPL6, SNRPE, UBA2, DDO, DENND2D, GGH, TMPO, ICE2, GINS1, BTBD8, ECT2, FEZ2, PTPRO, TRMT13, DDX5, PLS1,
IARS2, HMGXB4, IMPACT, HOXA10, AKAP8, LARS1, GSPT2, SMC2, PLA2R1, AUTS2, METTL18, VPS13C, SLC25A24, TNS3, SRSF11, SLC22A3, NCAPG2, ATP10B, SMC4, RRM2, CDKN3, SSX2IP, PLCB4, UBE2V2, KIF18B,
PBX1, SRSF7, C9orf40, DNAAF2, CLCC1, TEFM, RHOT1, CCNE2, HEATR3, BMAL2, SNX24, G6PC1, CTPS1, TMX1, KIF23, PMPCB, EIF1AY, MLLT3, DICER1, USP10, RAD21, CHRM3, CYP4B1, BAZ2B, FAM50B,
CYP39A1, SLC5A12, RFC4, MYO5C, PAXIP1, SNX7, RAB11FIP2, PBLD, ACADM, PRC1, PHKB, DBT, SLC25A40, DPEP1, AGGF1, MAGEA8, POLR2B, CDH8, USP33, HDGFL3, SERBP1, KLHL20, UMOD, MAN1A2, SGCB,
RFPL1S, NUP153, FASTKD1, GBE1, CDC7, CYRIB, GIN1, CDC5L, DPY19L4, KIF11, RPS15, RARS1, RBBP7, DPP8, KIF20A, SLC13A3, BCL2L14, IKZF2, ZNF638, MSH3, CACNB2, SFPQ, DMXL2, RPL30, CSTF3,
MACIR, KRT32, OTUD4, ODAD2, CHMP3, DUSP12, NPHS2, MAT2B, TIA1, PALS1, USP9Y, FAIM, RPL23AP32, SATB1, TMEM11, ZBTB1, MAPK1IP1L, NSA2, TSPAN12, ANAPC13, CLDN1, MCM4, CEBPD, SLC30A3, ZNF214,
GPSM2, DLD, CFL1, PSMB2, ZBED5, PPIP5K2, DHFR, MYH4, CDKN2C, NUP54, NDUFAF7, NLGN4Y, USP7, BRD8, PPCS, TTI1, PRR16, UBA5, MTREX, TAAR2, BUB3, FKBP3, CSDE1, ERI2, FASTKD3,
MCM6, COA1, EIF3E, PUM2, KCNJ2, MYO9A, MSH6, PDS5A, LRRC37A3, FRYL, INTS8, UQCRFS1, MUC7, IMMT, PRPF38B, KDM5D, EHHADH, EXOC7, PPA2, PCDHGB5, NPR3, H2AZ1, CEP135, KIF15, PSG1,
HNRNPR, MRPL22, TRMT5, BCHE, ABCE1, DCAF6, MOB1A, RWDD3, PALB2, STIMATE, XPO1, NGLY1, FMR1, USO1, NEK7, FBXO5

Decreased expression (171):
ASB6, PEX5, MAD1L1, DEXI, NFKBIA, ENDOG, DDIT4, USP20, ATXN2L, MAFB, NAB2, NSMF, GATAD2A, RABAC1, AP5Z1, CTNS, SHMT2, GOT1, FBXO2, PPP4C, TRPV2, DENND1C, SPATA2L, PPP1R15A, ZNF593,
TMEM127, LEF1, MSX1, PSMD13, MMP1, BARX2, B3GAT3, SCGN, RAP1GAP, PRR14, GCAT, NOC2L, RALY, INO80B, COXFA4L2, C2CD2, ISG15, CCDC92, KRT75, IFI6, ABHD2, PGF, MARK2, NUDT18, DDX49,
KCNG1, CNPPD1, YIF1A, TOLLIP, KATNB1, LCN1, AKR1C2, CLDN9, MXD4, TSSC4, HLA-F, NFKBIE, PYY, WBP1L, DLG4, MXD1, APEH, PCYT2, NEU1, PEX16, KLF4, RRAS, TBX2, AKR1C1, UPP1,
PCDHGB4, FADS3, ARHGEF4, RAC3, PLXNA2, SAT1, SLC3A2, BCL7A, HDAC4, CLDN3, MAP4K2, MANF, SPACA9, ULBP1, POR, BRPF1, GHRHR, HRAS, GMDS, PRKCZ, ZNF444, TNFRSF21, PTDSS2, RNF2, CFAP410,
MEN1, GPR68, FBXL15, MNMIP1, CRLF1, TICAM1, PBXIP1, SDF2L1, EPHB6, RNF41, PSAP, RNF25, FLAD1, KDM6B, REEP2, TMEM131L, GHRH, MTA2, SIL1, SDC4, BBLN, ZNF787, PLOD1, TRIB3, ISOC2,
STK24, COPS8, PHLDA2, GNA15, OR1A1, CD7, TALDO1, CHST12, CUEDC2, CAPN9, DNAJC4, INHBA, AGPAT4, IQCE, PLA2G10, HMOX1, RNF216, VWF, P3H1, ATP13A2, MB, STX11, LFNG, IGSF1, DPM2,
MAL, IRGQ, PITPNA, FKBP1B, IRX4, C1orf159, TMBIM1, SPAG8, POU2F2, SLIT1, DVL2, ATP2B3, COLGALT1, TMEM151B, TPD52L2, IQCK, CITED1, HLA-B, FOS, PDGFA, HPN
